# NTSR1

Organism: Homo sapiens
Source: Harmonizome dataset LINCS L1000 CMAP CRISPR Knockout Consensus Signatures
Set type: gene perturbation
Association: gene-gene associations by differential expression of gene A following perturbation of gene B
Measurement: gene expression by L1000 assay

neurotensin receptor 1 (high affinity). Neurotensin receptor 1 belongs to the large superfamily of G-protein coupled receptors. NTSR1 mediates the multiple functions of neurotensin, such as hypotension, hyperglycemia, hypothermia, antinociception, and regulation of intestinal motility and secretion. [provided by RefSeq, Jul 2008] (NCBI Entrez Gene Database, 4923)

Increased expression (250):
S100A7, SCGB2A2, S100A9, SCGB1D2, LTF, TUBB2A, S100A8, TFF3, KRT23, CLU, DHDDS, APOD, AZGP1, MYB, SCGB2A1, ATF3, TFF1, KRT15, CXCL5, KLK6, GRB7, FGF13, CRYAB, CSTA, HOPX,
CLDN8, IFI27, CALML5, ISG20, VSNL1, TOX3, PDZK1IP1, CALML3, DRC9, IKZF1, EMX2, KLK7, SERPINB4, MMP12, AQP1, SERPINB3, IFIT1, KRT6B, FXYD3, BCL11A, SOX9, SLC15A2, RBM3, RHCG, UBE2L6,
CRABP2, MAP7, KLK11, KRT5, PERP, IFI6, PUF60, IRF6, DES, ACKR1, SPARCL1, GJA1, IFIH1, KLK8, FABP4, STEAP1, H2BC5, ESRP1, TRIM29, CD59, KRT6A, KRT1, SFRP1, PRR7, CXCL11,
IL15, KRT14, GMPR, SNAP25, GATM, S100A14, CD38, NUSAP1, TM4SF1, SKIC8, KLK10, LCN2, PIP, MT1X, DEPP1, CCL20, KLK5, SERPINB5, CYB5A, CITED2, ARL4A, CLCA2, MYO1C, CEACAM6, MSMB,
HSPA6, SLC4A1, IDO1, CA2, NPIPB3, SPRR1B, IKBKE, BBOX1, LY75, PSMD3, BATF3, TP63, NTRK2, TRIM16, CXCL10, PI3, PKP1, CEACAM5, SPRR1A, LORICRIN, NDRG2, SLC5A1, HSPB1, KRT2, RSAD2,
SPINT2, EIF5A, LGALS9, CSRP2, LYPD3, LBH, S100P, IFIT3, PALMD, H2AC8, SLAMF7, MPO, AHSP, YBX3, PYCARD, IL20RA, KLK12, RASGRP1, IRF9, GLUL, TPM4, IFI35, ALAS2, PRMT5, CST7,
CRISP3, SST, NEFH, GUCY2C, MED6, ROBO1, FKBP4, ADM, MREG, SPON1, FABP7, ATG14, CD69, SOD2, EHF, PSME1, RAB25, IL15RA, CXCL2, TPM2, PSMC6, POLE3, JAK2, BLVRB, ACTC1,
DAXX, MX1, SYT1, CXCL12, CD48, CXCL3, AKR1C3, RGCC, SPINK5, NIP7, RAB11FIP1, OTUB2, BCR, PDGFRL, GCA, PDE4B, CLCA4, LIMK2, RCAN1, CRYM, MAP2K6, MCTP1, FGFR1, KRT16, LY6D,
QRSL1, BCL2A1, CD36, GAS1, DSG1, PLEKHF2, EGLN3, FAM107A, RRM2, GJB1, SQOR, INA, LMOD1, HMGB2, C8orf33, KANK1, SPART, CRCT1, TRIB2, CEACAM1, TIMM9, DEPTOR, PLEK, FGGY, DDX11,
NFATC3, HBD, PRTN3, ST6GALNAC2, ESR1, PCP4, PITPNC1, POLG2, SRC, ABLIM1, AK4, CDH1, NQO1, GPI, BTG1, PSMB9, GABRP, SINHCAF, NEBL, HSPB8, PKP2, STOML2, CXCL8, RSL1D1, AZIN1

Decreased expression (249):
GNAS, CHP1, BGN, COL6A1, PRKCA, ANPEP, TIMP1, GNA11, KRT18, AHR, DYNLL1, POSTN, LAMB1, IL13RA2, LIMCH1, ASPN, THBS2, CBS, MYH10, TLR4, TOX, SLIT2, ABCC3, MAGEA3, SLC26A2,
LUM, TIMP3, FN1, TNS3, ADGRF5, RHOBTB3, COL6A2, IL6ST, TBL1X, PLXNA1, NELL1, CADM1, FABP1, ID1, PCOLCE, NBPF10, ZNF148, ANXA10, RPRD2, PIEZO2, ITGBL1, MAOA, L1CAM, NPIPA1, EIF5B,
CDKN2A, CTSZ, MSLN, EVI5, PDGFC, CTNNAL1, SPINK1, RPS27L, MAGEA12, SLC20A1, BCHE, ADCY1, MPDZ, KIF5B, SPARC, SIDT2, F13A1, EPS8, GOLIM4, MET, GOLGA8A, ABAT, MPRIP, KANK2, BEX3,
ANKRD11, MNT, RFTN1, SCG5, CDC14B, PKD1P1, BRD2, EGR2, TMT1A, TIMM8B, GPX7, NFIC, ITPR3, ADCY9, TMEM184B, LOX, FASN, MICAL2, RRBP1, PLAT, SMARCC2, SPATA20, MXRA7, DDR2, TTC3,
NID1, FBP1, LSM5, MECOM, WDR19, TMCC1, PSD3, ZCCHC14, SLC3A1, ANK3, FRS2, SMYD3, FEZ1, UGT2B17, ADSL, COX17, TGFB1, MXRA5, LOXL2, FAM120A, ENC1, SUCLG2, GTPBP8, COL3A1, BBX,
PLXND1, TGFB1I1, SNAI2, CERS2, NUCKS1, ZCCHC24, PRKD3, CTDSPL, GNG10, POLR2L, RBPMS, TGOLN2, MN1, UGDH, MMP2, IFITM3, MARCKSL1, SERPINA1, SFXN3, DUOX2, GSPT2, TDO2, PLS1, SIRT3, USP47,
PCDH17, SS18L1, ALDH3A2, YTHDF1, DUSP6, RGS4, SLC12A8, RGS5, PPIG, SCARB2, C9, KRT17, MTMR11, BRD4, PDZD2, DUSP4, MYBL1, SLCO2B1, FUCA1, ECM1, ALDH1A3, SNX1, DIPK1A, DCBLD2, CES1,
PPARG, KMT5B, OBSL1, ADORA2B, PASK, ATP9A, TBX2, NOTCH1, ASAP2, JMJD6, HACD1, MRGBP, PLEKHA1, DDAH1, PMPCA, SMPD1, C5AR1, ACSL3, PDE10A, CTPS1, SYT11, SULT1A2, ABCC10, MOXD1, OLR1,
CRY1, NELL2, CBX6, NR2F1, ZBTB38, PAPSS2, DCHS1, TBC1D9B, PWWP3A, SOX11, EML3, PRKD1, XPNPEP1, CDA, AGRN, ENG, CEBPA, TAF4, ENTPD4, EDIL3, BID, LRP5, DDX42, DENND1B, KIF20A,
MAPK7, ARHGDIB, TNIP2, AXIN1, USP13, SULT1A1, KIAA0232, FSTL1, ARAP3, PLEKHM1, SDC2, MAPK8IP3, KLF9, CD14, PTCH1, EIF4G3, ZNF512B, MAP3K7CL, SLC46A3, DNAJC3, CHD3, ADAM10, SNX7, FBXO11

Link: https://ncbi.nlm.nih.gov/gene/4923
